Organism: Homo sapiens
Source: Enrichr library Old CMAP
Set type: genes differentially expressed after treatment with a drug or compound
Resource: http://www.broadinstitute.org/cmap/

Up-regulated or higher (100):
- CRAT (carnitine O-acetyltransferase)
- DDIT3 (DNA damage inducible transcript 3)
- KCNK5 (potassium two pore domain channel subfamily K member 5)
- AIRE (autoimmune regulator)
- WIPF1 (WAS/WASL interacting protein family member 1)
- LINC00260 (long independently transcribed non-coding RNA 260)
- PCDH1 (protocadherin 1)
- ITGA2B (integrin subunit alpha 2b)
- LBX1 (ladybird homeobox 1)
- GPM6B (glycoprotein M6B)
- RBFOX1 (RNA binding fox-1 homolog 1)
- SAMD4A (sterile alpha motif domain containing 4A)
- CDKAL1 (CDKAL1 threonylcarbamoyladenosine tRNA methylthiotransferase)
- MINDY2 (MINDY lysine 48 deubiquitinase 2)
- SMARCD1 (SWI/SNF related BAF chromatin remodeling complex subunit D1)
- AGMAT (agmatinase (putative))
- IL21R (interleukin 21 receptor)
- DACT1 (dishevelled binding antagonist of beta catenin 1)
- KDM4B (lysine demethylase 4B)
- WNT1 (Wnt family member 1)
- HSF4 (heat shock transcription factor 4)
- SLC13A3 (solute carrier family 13 member 3)
- LINC00652 (long independently transcribed non-coding RNA 652)
- FAM110D (family with sequence similarity 110 member D)
- NT5DC3 (5'-nucleotidase domain containing 3)
- RPS4Y1 (ribosomal protein S4 Y-linked 1)
- THRB (thyroid hormone receptor beta)
- CDKN1C (cyclin dependent kinase inhibitor 1C)
- VEGFA (vascular endothelial growth factor A)
- FOXF2 (forkhead box F2)
- DDIT4 (DNA damage inducible transcript 4)
- GABARAPL3 (GABA type A receptor associated protein like 3 (pseudogene))
- HDAC6 (histone deacetylase 6)
- DIO2 (iodothyronine deiodinase 2)
- CBFA2T2 (CBFA2/RUNX1 partner transcriptional co-repressor 2)
- KANSL1L (KAT8 regulatory NSL complex subunit 1 like)
- PRAME (PRAME nuclear receptor transcriptional regulator)
- DRD2 (dopamine receptor D2)
- ATF6B (activating transcription factor 6 beta)
- SPTBN2 (spectrin beta, non-erythrocytic 2)
- GJA8 (gap junction protein alpha 8)
- AREG (amphiregulin)
- SLC7A11 (solute carrier family 7 member 11)
- PTPN22 (protein tyrosine phosphatase non-receptor type 22)
- TGFBR3 (transforming growth factor beta receptor 3)
- ARL3 (ARF like GTPase 3)
- ARHGDIG (Rho GDP dissociation inhibitor gamma)
- FEZ1 (fasciculation and elongation protein zeta 1)
- GUCY1B2 (guanylate cyclase 1 soluble subunit beta 2 (pseudogene))
- CHRNE (cholinergic receptor nicotinic epsilon subunit)
- ZFP36L2 (ZFP36 like 2 zinc finger CCCH-type)
- FLT3 (fms related receptor tyrosine kinase 3)
- EPM2A (EPM2A glucan phosphatase, laforin)
- BARX1 (BARX homeobox 1)
- LAMC3 (laminin subunit gamma 3)
- FUT2 (fucosyltransferase 2 (H blood group))
- KMO (kynurenine 3-monooxygenase)
- CACNB1 (calcium voltage-gated channel auxiliary subunit beta 1)
- FGF12 (fibroblast growth factor 12)
- PRDM16 (PR/SET domain 16)
- EYA3 (EYA transcriptional coactivator and phosphatase 3)
- LMF2 (lipase maturation factor 2)
- NMT2 (N-myristoyltransferase 2)
- PHF3 (PHD finger protein 3)
- ATP6V1B1 (ATPase H+ transporting V1 subunit B1)
- PCDHGC3 (protocadherin gamma subfamily C, 3)
- ALDH1A2 (aldehyde dehydrogenase 1 family member A2)
- AVP (arginine vasopressin)
- GSTT4 (glutathione S-transferase theta 4)
- CEP41 (centrosomal protein 41)
- AKR1C1 (aldo-keto reductase family 1 member C1)
- PPP2R5B (protein phosphatase 2 regulatory subunit B'beta)
- CXCR6 (C-X-C motif chemokine receptor 6)
- CLTB (clathrin light chain B)
- CA5BP1 (carbonic anhydrase 5B pseudogene 1)
- INHBE (inhibin subunit beta E)
- EPB41L1 (erythrocyte membrane protein band 4.1 like 1)
- LOC100294102
- SPIB (Spi-B transcription factor)
- MPP1 (MAGUK p55 scaffold protein 1)
- BATF3 (basic leucine zipper ATF-like transcription factor 3)
- CHAC1 (ChaC glutathione specific gamma-glutamylcyclotransferase 1)
- PTPN14 (protein tyrosine phosphatase non-receptor type 14)
- ANPEP (alanyl aminopeptidase, membrane)
- KIR2DL5A (killer cell immunoglobulin like receptor, two Ig domains and long cytoplasmic tail 5A)
- SHANK2 (SH3 and multiple ankyrin repeat domains 2)
- SETD1A (SET domain containing 1A, histone lysine methyltransferase)
- NIPAL3 (NIPA like domain containing 3)
- FCER1A (Fc epsilon receptor Ia)
- UBA7 (ubiquitin like modifier activating enzyme 7)
- ZNF419 (zinc finger protein 419)
- TGFB2 (transforming growth factor beta 2)
- PHC3 (polyhomeotic homolog 3)
- PLAU (plasminogen activator, urokinase)
- MAL (mal, T cell differentiation protein (MAL blood group))
- PMEL (premelanosome protein)
- KNG1 (kininogen 1)
- PAH (phenylalanine hydroxylase)
- GNA14 (G protein subunit alpha 14)
- AGAP2 (ArfGAP with GTPase domain, ankyrin repeat and PH domain 2)

Down-regulated or lower (100):
- A4GALT (alpha 1,4-galactosyltransferase (P1PK blood group))
- ACBD4 (acyl-CoA binding domain containing 4)
- AKAP12 (A-kinase anchoring protein 12)
- AMPD2 (adenosine monophosphate deaminase 2)
- ANKFY1 (ankyrin repeat and FYVE domain containing 1)
- ANP32A-IT1 (ANP32A intronic transcript 1)
- ART1 (ADP-ribosyltransferase 1)
- ASAP1-IT1 (ASAP1 intronic transcript 1)
- ATAD3A (ATPase family AAA domain containing 3A)
- B3GNT3 (UDP-GlcNAc:betaGal beta-1,3-N-acetylglucosaminyltransferase 3)
- CAMKV (CaM kinase like vesicle associated)
- CCDC85C (coiled-coil domain containing 85C)
- CCNK (cyclin K)
- CD302 (CD302 molecule)
- CD53 (CD53 molecule)
- CENPO (centromere protein O)
- CHST7 (carbohydrate sulfotransferase 7)
- CLN6 (CLN6 transmembrane ER protein)
- CLSPN (claspin)
- CNGB3 (cyclic nucleotide gated channel subunit beta 3)
- CWC25 (CWC25 spliceosome associated protein)
- CYP26A1 (cytochrome P450 family 26 subfamily A member 1)
- DDX31 (DEAD-box helicase 31)
- DNAJB2 (DnaJ heat shock protein family (Hsp40) member B2)
- DNAJC28 (DnaJ heat shock protein family (Hsp40) member C28)
- DRC4 (dynein regulatory complex subunit 4)
- DYRK3 (dual specificity tyrosine phosphorylation regulated kinase 3)
- DYSF (dysferlin)
- EEF2KMT (eukaryotic elongation factor 2 lysine methyltransferase)
- EFNA3 (ephrin A3)
- ELMO3 (engulfment and cell motility 3)
- ELP6 (elongator acetyltransferase complex subunit 6)
- FAAH (fatty acid amide hydrolase)
- FERRY3 (FERRY endosomal RAB5 effector complex subunit 3)
- FLT4 (fms related receptor tyrosine kinase 4)
- FMO4 (flavin containing dimethylaniline monoxygenase 4)
- GAMT (guanidinoacetate N-methyltransferase)
- GBP2 (guanylate binding protein 2)
- GEMIN8 (gem nuclear organelle associated protein 8)
- GMPR (guanosine monophosphate reductase)
- GSTCD (glutathione S-transferase C-terminal domain containing)
- HOXC5 (homeobox C5)
- HOXC8 (homeobox C8)
- HSPA2 (heat shock protein family A (Hsp70) member 2)
- HTR1E (5-hydroxytryptamine receptor 1E)
- IFT140 (intraflagellar transport 140)
- INF2 (inverted formin 2)
- ITPKB (inositol-trisphosphate 3-kinase B)
- KDM8 (lysine demethylase 8 (putative))
- KIF13A (kinesin family member 13A)
- KRT13 (keratin 13)
- KRT83 (keratin 83)
- LCP1 (lymphocyte cytosolic protein 1)
- LDHB (lactate dehydrogenase B)
- LMO2 (LIM domain only 2)
- LYZ (lysozyme)
- MAP3K20 (mitogen-activated protein kinase kinase kinase 20)
- MBNL3 (muscleblind like splicing regulator 3)
- MCOLN3 (mucolipin TRP cation channel 3)
- MICAL1 (microtubule associated monooxygenase, calponin and LIM domain containing 1)
- MMP9 (matrix metallopeptidase 9)
- MPO (myeloperoxidase)
- MTCL1 (microtubule crosslinking factor 1)
- MUC3A (mucin 3A, cell surface associated)
- NES (nestin)
- NUS1P3 (NUS1 pseudogene 3)
- OR7E156P (olfactory receptor family 7 subfamily E member 156 pseudogene)
- OTUB2 (OTU deubiquitinase, ubiquitin aldehyde binding 2)
- OVGP1 (oviductal glycoprotein 1)
- PGGT1B (protein geranylgeranyltransferase type I subunit beta)
- PHC1 (polyhomeotic homolog 1)
- PLEKHO2 (pleckstrin homology domain containing O2)
- PPT2 (palmitoyl-protein thioesterase 2)
- RIPK1 (receptor interacting serine/threonine kinase 1)
- SCAMP5 (secretory carrier membrane protein 5)
- SGK1 (serum/glucocorticoid regulated kinase 1)
- SLC16A10 (solute carrier family 16 member 10)
- SLC25A23 (solute carrier family 25 member 23)
- SLC67A1-AS (SLC67A1 antisense RNA)
- SND1-IT1 (SND1 intronic transcript 1)
- SRGN (serglycin)
- STAG3L4 (STAG3 cohesin complex component like 4 (pseudogene))
- STX1A (syntaxin 1A)
- SUZ12P1 (SUZ12 pseudogene 1)
- TADA2A (transcriptional adaptor 2A)
- TH (tyrosine hydroxylase)
- TNS2 (tensin 2)
- TPST1 (tyrosylprotein sulfotransferase 1)
- TRMT9B (tRNA methyltransferase 9B (putative))
- TRPM4 (transient receptor potential cation channel subfamily M member 4)
- TRPV1 (transient receptor potential cation channel subfamily V member 1)
- TWF2 (twinfilin actin binding protein 2)
- UNC119 (unc-119 lipid binding chaperone)
- VCPIP1 (valosin containing protein interacting protein 1)
- WNT10B (Wnt family member 10B)
- ZBTB44 (zinc finger and BTB domain containing 44)
- ZCWPW1 (zinc finger CW-type and PWWP domain containing 1)
- ZNF324 (zinc finger protein 324)
- ZNF446 (zinc finger protein 446)
- ZSCAN26 (zinc finger and SCAN domain containing 26)

Set: clofilium tosylate-3187
